Organism: Homo sapiens
Source: Enrichr library LINCS L1000 Chem Pert
Set type: genes differentially expressed after treatment with a drug or compound
Resource: https://clue.io/

Up-regulated or higher (51):
ABLIM1 ALDH2 ASNS CD163 CENPE CFB CHI3L1 CHI3L2 CLU CRYAB CXADR CXCL5 CYBA DAPK1 EPHX1 ERP29 EVI2A GALNT12 GBP2 GLUL GRIA2 GSTA4 H1-0 HMOX1 HSPA1A
KIAA0485 LAPTM5 LTF MERTK NFASC NTS NUPR1 PDLIM5 PGGHG PLAC8 PLK1 PPT1 PRUNE2 PSAP RCAN1 RGS10 SAT1 SERPINA1 SNAP25 SORBS2 TMEM158 TMT1A TNFAIP6 TXNIP XBP1
ZNF91

Down-regulated or lower (59):
ZEB2, DUSP4, G0S2, COL4A6, KLK6, FABP4, PLAGL1, ITGA6, SPINK2, SERPINB5, IER3, FOSL1, AKAP12, CAV2, EFEMP1, SLC35F2, EIF5, NT5E, GPRC5A, ALDH1A3, AREG, CCND1, EFNB2, COL4A5, L1CAM,
BZW2, DPT, HPGD, S100A2, PLAT, TGFBR2, HOPX, TLE4, CLTB, EREG, SPARC, IGF2BP3, RRM2, SFN, SERPINB2, TMEM45A, LPL, TPSAB1, TOX3, TUBB6, ANXA3, MYOF, MIR22HG, GLS, MAFF,
CAVIN1, PFKP, TNNT1, SLC43A3, NRP1, CD9, EPHA2, DPYSL2, PHLDA2

Gene list: LJP005 BT20 24H-pelitinib-3.33
